Organism: Homo sapiens
Source: Enrichr library L1000 Kinase and GPCR Perturbations
Set type: genes differentially expressed after knockdown, knockout, mutation or overexpression of the named gene
Resource: https://clue.io/

Up-regulated or higher (300):
PDGFA, KCND3, QKI, ZNF839, PITX2, PAX4, KDM3A, TRIO, PRR34, RCC1, ABCA4, PRDM16, BRF1, GAD2, ADAMTS7, BLVRA, DCHS2, MC1R, SIX3, ZNF235, SLC26A1, ERICH1, AVPR1B, NUMA1, WRNIP1,
TOMM70, PLA2G2F, CCDC9, GINS4, BRD3OS, ARVCF, CRKL, NCLN, KIR2DL3, ANKHD1, NFIL3, FBXW11, PCDHA5, SLC9A1, CBARP, SYT5, CCDC82, KCTD7, RFX1, LMO4, ADTRP, SNRPB2, SIAH1, OR2H2, VPS35,
SLC8B1, KDELR1, RGR, KLHL9, LINC00588, TUBA4B, VPS13D, SIGLEC6, NPFF, TDRD1, SPAG8, AMPH, R3HDM1, SERPINB10, ARR3, AGPAT2, TRBV10-2, TMEM53, KIF17, PABPC3, STAB2, SNAI1, RNF126P1, DRD2, DNAH9,
GSPT2, ADRB1, PRAMEF10, FBXL18, WWP2, KRTAP1-1, NFYB, ENTPD3, TRIOBP, PTPN13, PIGA, HCN4, ZCCHC14, TTLL5, N4BP1, FOXD2, SAMD4B, KIR2DS3, LRRC37A3, CSNK1A1, KATNIP, ANGPT4, MAU2, SCAND2P, WRAP53,
FAIM, GFRA2, KMT2D, CFAP74, GRM3, MAX, GPR173, SPIDR, WASF3, BTRC, LINC00574, CLEC16A, TRIM31, ARFIP2, CLCA1, DLGAP2, CDH22, KIR2DL4, RNF186, GFRA3, DGCR6L, ZNF208, DCLK2, NCR2, CACNG1,
GUCY2F, NIPA2, GNRH2, TBC1D10B, MEP1B, ESR2, RNF40, DRC4, SIX6, GCK, NXPH4, ARHGEF16, RIOK3, RGS9, FUT3, SUZ12, RPL13, APBA3, NOVA2, NPDC1, LOC440792, C1RL, ADAM10, ARMCX2, KCNJ9,
NMUR1, KCNQ2, ZFR2, MIP, LEFTY2, TADA3, CXXC1, KIF13A, NFKB2, G3BP1, MAPK11, BRSK2, HRH3, YTHDC1, BBX, PHGDH, LYPLA2P1, SIK3, FLJ22184, KCNMB2, CES1P1, LOC100131532, PFKL, GHRH, CCDC87,
BTBD7, LOC730227, EIF4H, NGLY1, PRMT8, ARNT, SNTB2, TMED9, CBL, PLEKHA8P1, DMP1, IMMT, TMEM87A, LMF2, DNAAF11, TMEM143, HNRNPUL2, HNF1A, SEC24B, DUSP22, CA7, VWA8, DDIT4, CEACAM4, PRR5,
SLC16A8, DUOX2, CBLB, SLC6A9, TRPM4, JAK3, CRYBB1, CLDN6, TUBGCP2, ASPH, HTR1E, WASHC4, SLC66A1, TMPRSS6, MAPK7, FOXN3, SMG6, ITIH2, OR1G1, RAI1, HOXC8, MPHOSPH9, AAMP, SH3PXD2A, BRD4,
AHCYL1, TTF1, CCDC40, ZNF821, PDE1C, TRADD, MTF1, RIPK1, TNFSF11, COQ8B, ZNF224, PLCE1, SPTBN1, ABCC8, RAB35, CROCCP3, SART3, LDLRAD4, SH3BP5, RUNX1, KRT32, KRT38, TSSK2, TRPC7, HTR1A,
GIPC2, VWA7, COL4A1, ZER1, CDK13, BARX2, MYH13, RORB, IFNA6, RPL13P5, PFKFB4, ELOVL5, CLTB, CSPP1, ABCD1, GNL1, NPPB, CRB1, WDR45B, KAZN, GPR6, RGSL1, ADAM2, PAX7, IGHA1,
BCAN, NUDT18, EPN1, LY6G6E, TTC22, LSS, RADX, GABRD, SPMAP2, SERPINA1, CCNG1, ATF6, PDE6A, ACTR2, ZNF282, C11orf16, ADAMTS9, ZNF337, SPP1, TBX19, ZFYVE21, ACAN, KANSL3, RSPH6A, DUX4L8

Down-regulated or lower (300):
LSM3 GTF2F2 CRYGB PDLIM7 TRAF3 HIGD2A CENPA ASB9 GALK2 TAF1A KIDINS220 TRMT1 SMARCE1 DHODH SLC8A1 RWDD2A PREB ITGB5 PSMB5 ANTXR1 SERTAD3 TSPAN4 COA7 SCRN1 FHL2
MYH2 SNX16 TIAM1 QTRT2 STOML2 TERT RPL41 FAAP100 COPS8 NSFL1C DUSP13B MYO19 COLEC10 ZWINT FCHO1 WARS2 LILRA1 TASOR H4C11 BORCS6 PIP4K2B SRM SLC35F2 IDH3B ANGEL2
UBA3 COG2 TIMM22 SAGE1 DHRS7 PPIA ALK SOCS2 SIRT5 METTL18 PBRM1 NECTIN1 TMEM39A PUF60 PSMA3 DEGS1 XRCC5 TMEM242 TMED1 MYOZ3 LFNG PODXL2 SFRP5 ARHGAP15 TNIP3
TTC33 PCNX4 SOX13 GIGYF2 HSPBP1 MTMR6 ABRAXAS2 NKAPD1 LRP8 ZKSCAN4 ATG2B CDS1 EEF1G AUNIP TRIM5 SLC35F6 XRCC3 TFAM ALOX12B TIMM9 BACE2 RPS18 MRPL48 RPL23 INF2
MGAT4C ZNF35 YKT6 ENOPH1 SAA3P AIRIM LOC100129250 GTF2F1 MCM10 GSTCD MLH3 TADA2A PANK4 PIK3R4 MTFR1 DDX23 TGS1 LSM12 FBXL6 MARCO RPL34 CD40 PPAT SLC25A11 RAD51AP1
CHTOP SNAPC5 LDHB FSTL3 ZNF304 GCAT HPN CRLF3 CDKAL1 WSCD1 TUBB1 OPA1 MFAP3 APPBP2 SLC25A44 APOO MSH6 SMAD4 IFRD2 CYC1 CT62 CLUHP3 HEATR6 ITGAE NIPSNAP1
RABIF KLF1 IER3IP1 PGGT1B PRUNE1 CHM NUP107 CTSL BIRC5 GINS3 SIRPB1 TAF12 ANKS1B KIFC1 AKIRIN2-AS1 NOL6 THUMPD2 MSR1 TTI2 HMGA1 KRT37 CAMKMT TMEM184C OBI1 CLEC4E
PGAP6 TIMELESS ANKRD46 AMPD2 BNIP1 APC SLC18A3 MBIP C1D EEF1B2 CCNB2 DUSP4 DHX30 COX8A ATOX1 SMC1A CSTF1 RIOK2 CCDC106 PPIAL4A CDC20 NDUFS4 CD36 SETDB1 PLA2G6
PPP2R5A RPL23A BCL7B USH2A NRTN DAZAP2 SGPL1 RAD51D DPYSL3 CTSA KIF2C SLC29A2 CKM TTN POGLUT1 CDK7 SCLY WDR41 SMIM8 SRRD THAP10 NYX PCCB NUP85 ACAP2
RPS3A IFNA10 PTCD3 DLG4 NDUFB7 GPX5 PSMC2 MAP2K6 EXOC6B MIF HEMK2 ANP32CP PMF1 AGFG1 ATP5F1D RPL27 UBR4 CIRBP BOLA1 SPR FBXO22 HIF1AN CYLC1 E2F6 BLZF1
DDI2 RRAGB DUS4L PTDSS2 COG4 RABGGTB GTF2E1 DNAJB5 TSFM TRPV5 CASS4 PSMC1 CUTC GYPE ALG13 GAGE1 PHKB GPATCH4 ARIH2 METTL2B PKDREJ AAAS PRRC2A PCNA BAD
FMNL1 ZBTB14 C1orf159 NUP88 CHAF1A SLC11A2 ARMH3 RCC1L GRIK2 CCNB1 ATF7 VPS28 MECR INSL4 COX16 PRDX3 CDK4 NOSIP FPR2 RAE1 MRPS16 TSSC4 PMS2P3 NUDT6 PDX1

Gene set: GPR152 knockdown 96h PC3
